Organism: Homo sapiens
Source: Enrichr library LINCS L1000 Chem Pert
Set type: genes differentially expressed after treatment with a drug or compound
Resource: https://clue.io/

Up-regulated or higher (42):
- CASP6 (caspase 6)
- ADRB2 (adrenoceptor beta 2)
- ARHGEF18 (Rho/Rac guanine nucleotide exchange factor 18)
- ZRSR2 (zinc finger CCCH-type, RNA binding motif and serine/arginine rich 2)
- ZNF93 (zinc finger protein 93)
- ZNHIT1 (zinc finger HIT-type containing 1)
- RTN3 (reticulon 3)
- MNAT1 (MNAT1 component of CDK activating kinase)
- GDI2 (GDP dissociation inhibitor 2)
- HUNK (hormonally up-regulated Neu-associated kinase)
- PARD3 (par-3 family cell polarity regulator)
- ADH5 (alcohol dehydrogenase 5 (class III), chi polypeptide)
- BMAL1 (basic helix-loop-helix ARNT like 1)
- ZPBP (zona pellucida binding protein)
- EDA (ectodysplasin A)
- ACSBG1 (acyl-CoA synthetase bubblegum family member 1)
- GTPBP1 (GTP binding protein 1)
- DSG2 (desmoglein 2)
- DNAI2 (dynein axonemal intermediate chain 2)
- ANXA11 (annexin A11)
- CHRDL1 (chordin like 1)
- BATF (basic leucine zipper ATF-like transcription factor)
- ABCE1 (ATP binding cassette subfamily E member 1)
- CTRB2 (chymotrypsinogen B2)
- CA12 (carbonic anhydrase 12)
- C5 (complement C5)
- CACYBP (calcyclin binding protein)
- ARHGAP28 (Rho GTPase activating protein 28)
- PDE6G (phosphodiesterase 6G)
- AGO2 (argonaute RISC catalytic component 2)
- NOTCH1 (notch receptor 1)
- NAXD (NAD(P)HX dehydratase)
- FASTKD1 (FASTK mitochondrial RNA regulator 1)
- NRP1 (neuropilin 1)
- SLC27A3 (solute carrier family 27 member 3)
- ZNF84 (zinc finger protein 84)
- NOS2 (nitric oxide synthase 2)
- SLC25A4 (solute carrier family 25 member 4)
- CDK10 (cyclin dependent kinase 10)
- ECEL1 (endothelin converting enzyme like 1)
- PTBP2 (polypyrimidine tract binding protein 2)
- NUDT21 (nudix hydrolase 21)

Down-regulated or lower (17):
AAK1 ADGRB1 B4GALT4 BAHD1 BLCAP CALM1 CUL9 GM2A KIAA0319L MMP1 NCK2 NPAS1 NPBWR2 NUDT7 PLA2G2E PPP6R1 PTPRA

Set: CPC011 PC3 6H-oligomycin c-10.0
